Organism: Homo sapiens
Source: Enrichr library LINCS L1000 Chem Pert
Set type: genes differentially expressed after treatment with a drug or compound
Resource: https://clue.io/

Up-regulated or higher (72):
DIPK2B ADAMTS8 IMPG1 UGDH CPA1 PCMT1 ZSWIM1 ZSCAN5A ST6GAL1 IL13RA1 AK2 LOX SERPINA6 SNRPD3 CHCHD7 MAU2 BICD1 COIL ZSCAN2 POU3F2 KHDRBS3 ATN1 IGHM ZSCAN18 CD4
ANKRA2 CEP104 GGA2 TMEM258 GNL3L NCKAP1 BABAM2 APEH MTERF4 FBLN2 INPP5B MSX1 ZWILCH DECR2 IGKC CLN5 C1orf56 PAIP1 BPESC1 ASMTL GABRA4 NRG1 ITGB5 ISYNA1 KAT7
APOBEC3A PRY IL16 LMCD1 TPI1 ARHGAP35 GPRASP3 RENBP ATRX MBNL1 NUDT21 KANSL1L ARHGEF10 ESR1 NR4A1 WSB1 LIMK2 GAS2 QPCT ITIH4 DUSP26 TMEM161A

Down-regulated or lower (102):
AASDHPPT ACAT2 ACTC1 ADM ADSS2 AGL AKAP17A ALDH18A1 ALPK1 ANO10 APOC4 APPBP2 ARHGAP25 ARID1A ARSD ATF5 ATG9A ATP2B1 ATPAF2 BDH2 BRCA2 CACNB1 CASP2 CCHCR1 CCPG1
CDC14B CHEK1 CISD1 COPS7B COPS8 CORIN CORO1A CRCT1 CREB3L1 CYLD CYP51A1 DAPK2 DDR1 DENR DLEC1 DR1 DUSP4 EIF1AX ENPP1 EPHA3 EPOR ETFB EYA2 FBXO9 FERMT2
FMO2 FXYD5 GABRR2 GART GFI1B GPER1 GYG2 H2AP H4C4 HFE HK1 HLA-DRA HMGCR HMGCS1 INPP1 LSR MAPKAPK5 MRPS16 MTCL1 NPAS1 NSUN6 OXA1L PIN1 PLXNA1 POLR1HASP
RAB4A RETREG2 RFX1 RRP12 RRS1 SLC14A2 SOCS2 TFDP1 TMEM230 TMEM97 TP53BP1 USP7 WASHC4 WIPI1 YME1L1 ZDHHC6 ZNF586 ZNF768 ZNF839 ZNF84 ZNRF4 ZP2 ZPBP ZSCAN12 ZSCAN16
ZYX ZZEF1

Gene list: CPC008 A375 24H-kuc103875 kuc103875n-10.0
